Set: BRD-K64376499
Species: Homo sapiens
Database: Harmonizome dataset LINCS L1000 CMAP Chemical Perturbation Consensus Signatures
Set type: small molecule perturbation
Association: gene-small molecule associations by differential expression of gene following small molecule perturbation
Measurement: gene expression by L1000 assay

Increased expression (190):
TNC, CCND3, ATP1A1, KDSR, SERPINE2, KIT, B4GALT1, ART1, TBC1D1, RAB27A, PPP2CB, PCK2, MEN1, JAK1, CTSB, GPX7, FYN, RIDA, SELL, CFAP298, BEX4, AQP1, NT5E, NPC1, PDE4DIP,
RCAN1, RAC2, CRYAB, TIMP3, SF3B4, DRC11, NFIL3, HLA-E, RELA, DDX60, CD37, SV2A, CSF1, FTL, ALDOA, CWC25, HLA-B, EIF4G1, UXT, LRRC59, TRAK2, CTSZ, GNL2, ITM2C, ARFIP2,
RHBDF2, URI1, ADRB3, SEL1L3, TRIM13, IFITM1, AHCYL1, GPX3, GLOD4, RAB3D, GCLM, SF3B2, HDAC6, YBX3, CNN3, STIM1, SMARCA5, BECN1, SSBP3, SMU1, NFYA, LTBP1, GYS1, MGP, PABPC1,
SLC29A2, CYP1A2, DDR2, PRRC2B, USP24, RYK, MYO1B, GSR, SERPINE1, FLI1, STT3A, VIM, RNASE6, COPZ2, RSU1, THRAP3, DLG1, POTEKP, FBXL2, POSTN, FAM171A1, EFHD1, KDM2A, P4HA2, ITGB7,
PLOD1, DUOX1, ACSM5, SF3B1, STEAP3, PRUNE1, TP53BP2, SERPINH1, PRCP, TRIP12, MSN, CD22, CD27, PBX2P1, DDX3Y, HPX, SPP1, PSMB3, SOD1, HLA-C, IFNGR1, SLC20A2, NCAPD2, CTNNA1, FOXK2,
DLG3, PEX6, ALDH18A1, CAPG, PCOLCE, ARCN1, PDIA4, CYP2E1, PRPF8, RTN3, ITPR3, CST6, AK2, MYO6, STXBP1, EMP1, CDH11, ENPP1, UTY, NDUFV2, LRP5, TSPAN32, CARS1, GEM, GLUL,
CA2, THY1, TPD52L1, HOXB2, MALT1, ITGA10, ARMCX1, KDM1A, PTPN1, FAU, ARAP1, HIPK3, NDUFS8, SERTAD2, COL6A1, APLP2, MAP1A, CSTB, PTBP3, NUDT3, UBE2A, SSRP1, LAPTM5, CD9, PER1,
CPD, COX8A, DGKD, CHST4, PPME1, PPP1R13L, EIF1AY, PSMB4, HNRNPL, SART1, COPB1, DHRS9, SPTLC2, TAF12, CDK2AP2

Decreased expression (340):
NDUFB2-AS1, DENND5B, CEP63, TTC23, ZNF770, YARS2, PYROXD1, UPK3A, ERC2, GINS3, AP5S1, RPGRIP1, SLC4A8, ADAMTS5, HSPBAP1, MPHOSPH9, FCF1, MAGEA1, TMBIM4, COQ7, PARPBP, TRAIP, KRABD4, KLK3, SLC44A1,
TNN, SLC30A10, AAGAB, TIPIN, RBL1, CSTF1, HELLS, DNAJB12, ADAM3A, MRPS11, KLK2, CNTLN, CEP152, CCIN, KIF18A, SNRNP35, R3HDM2, STEEP1, TAS2R10, MRPL46, AKT1, SOBP, ATXN7L1, CEP135, MNS1,
CDH9, TIGAR, ADGRB3, YEATS4, TMEM186, CDH10, ZSCAN5A, C2CD5, GABRG2, IKBKG, CNTN1, ANGEL2, CCDC121, NDE1, EXOG, ZSCAN16, HTN3, CRYBG3, ACP3, SPAST, LAMC3, THAP9, TLL1, SHCBP1, ZC3H14,
PSMC3IP, VSIG10, ZSCAN12, COQ2, CSTF2T, BRCA2, MTNAP1, FAHD2A, DRC8, ATF1, ANKRD7, MYO7B, TTC31, ADGRV1, ZNF839, MORC1, SHLD2, ADAM2, ZSCAN2, GPR157, ZNF8, ING3, SHCBP1L, DEPDC1B, FAM13B,
ZNF236, EIF1AX, UNC45A, PITX2, JADE3, RNF17, R3HCC1L, ERI2, TUBGCP5, NDUFAF7, FERRY3, TRAPPC8, NETO2, CYLC2, OR11A1, TIAM2, CELA3B, PDS5B, CCDC91, CDH18, CCDC144A, RXYLT1, ARHGAP11A, BAG5, ZNF362,
CACNA1D, HTN1, MRPL52, IL26, PARN, STAG1, SYNJ2BP, MYRIP, LYRM1, TUBGCP3, TXNRD2, PIWIL2, SGCG, RAD51, POLR3B, ZNF813, COMMD4, AMPH, NALF1, NDUFAF4, HEATR3, NOX3, PEX14, CDKN2C, MYO5C,
ZNF140, GAS2, TMEM184C, TMEM127, MYO19, TNFSF13B, PPY2P, PLK4, BCAT2, STRADA, MCMBP, ZNF184, OGN, TIMM17B, FARS2, NAA60, MTG1, KIF23, XPA, ZNF234, CCNB2, PDCL, THAP10, CDC25C, RABEP2,
USP3, MTMR9, CENPQ, SNW1, PCCB, DCUN1D1, PSMD7, TASP1, EFCAB11, ETV4, C10orf88, NAP1L1, HCK, MRPL36, HOXA10, ZNF804A, TAF1B, ORC5, GTPBP8, KIAA0408, PART1, GTSE1, BPNT1, H4C1, TSNAX,
MAP2, MAGEB3, SNX29P2, UTP14A, KCNB2, AFP, ETAA1, GPR39, TRIOBP, TOP3A, LDHAL6B, OR2J3, BICD1, ITPKA, DEFB126, MTCL2, ORC6, DDX4, PNLIP, PGK2, ZCCHC10, PPY, ABCD2, G3BP1, PPCDC,
DET1, SMPDL3A, PDHX, LRRTM4, REEP4, KIF24, SLC10A3, RFPL1S, MLH3, DNAJC28, DENND2A, DTWD1, CHMP6, METTL1, SOX18, KARS1, DDIT3, CLPS, PNLIPRP2, KDM4D, SULT1E1, XPO4, SCN11A, MPPED2, FAABTP,
SI, FOLH1B, CHML, TXK, MCM5, HCRTR2, CMC2, SLC17A6, PSG1, ALLC, GNG10, SMIM2, NSMCE4A, CEP295, RTN1, RTCB, DNPEP, CNOT2, LPAR4, HEPH, TBC1D30, KNOP1, ABCC10, SNAPC5, NYX,
PRPS2, PPP2R2B, OIP5, ACADS, NEFH, MED27, RFPL1, ZCCHC4, TTI1, UPK3B, NECTIN3, TSKS, PCDHA9, ACSL6, ATF5, SLC35A5, MAGEC2, CADM1, ZIC1, ZNF268, WBP4, PAX4, FBXL15, THG1L, CCDC134,
TSFM, ISLR, KCNK13, TRMU, CPA1, PAEP, SMAD6, MYT1L, BARD1, SPC25, NAA16, DMAC2L, CILK1, TEX13A, OCM2, EXO5, ZFX, CRLF2, LCMT2, PMFBP1, BMP2K, FAM186A, HESX1, LIPT1, SFMBT1,
PDE6C, MAGEB1, NR5A1, PKDREJ, TSBP1, ZWILCH, OR3A3, OPRPN, SGF29, NUP54, NSL1, SLC25A21, ZNF493, SPR, TAX1BP3
